Organism: Homo sapiens
Source: Enrichr library LINCS L1000 Chem Pert
Set type: genes differentially expressed after treatment with a drug or compound
Resource: https://clue.io/

Up-regulated or higher (96):
- ABHD4 (abhydrolase domain containing 4, N-acyl phospholipase B)
- ADAM20 (ADAM metallopeptidase domain 20)
- AFF1 (ALF transcription elongation factor 1)
- AGTR1 (angiotensin II receptor type 1)
- AICDA (activation induced cytidine deaminase)
- ALDH1L1 (aldehyde dehydrogenase 1 family member L1)
- ANAPC5 (anaphase promoting complex subunit 5)
- AOX1 (aldehyde oxidase 1)
- APBB2 (amyloid beta precursor protein binding family B member 2)
- ARHGAP22 (Rho GTPase activating protein 22)
- ARHGAP25 (Rho GTPase activating protein 25)
- ARID1A (AT-rich interaction domain 1A)
- ASF1A (anti-silencing function 1A histone chaperone)
- ATP2B4 (ATPase plasma membrane Ca2+ transporting 4)
- B3GAT1 (beta-1,3-glucuronyltransferase 1)
- B3GNT1
- BCR (BCR activator of RhoGEF and GTPase)
- BLNK (B cell linker)
- BLOC1S1 (biogenesis of lysosomal organelles complex 1 subunit 1)
- BMP3 (bone morphogenetic protein 3)
- BRAP (BRCA1 associated protein)
- BRD3OS (BRD3 opposite strand)
- C6orf62 (chromosome 6 open reading frame 62)
- CALCRL (calcitonin receptor like receptor)
- CALU (calumenin)
- CAT (catalase)
- CCNB2 (cyclin B2)
- CCNC (cyclin C)
- CCND2 (cyclin D2)
- CCNF (cyclin F)
- CCR9 (C-C motif chemokine receptor 9)
- CDH6 (cadherin 6)
- CELF2 (CUGBP Elav-like family member 2)
- CEP57 (centrosomal protein 57)
- CHML (CHM like Rab escort protein)
- CMPK1 (cytidine/uridine monophosphate kinase 1)
- COG2 (component of oligomeric golgi complex 2)
- DPT (dermatopontin)
- DSC3 (desmocollin 3)
- DYRK1B (dual specificity tyrosine phosphorylation regulated kinase 1B)
- FERMT2 (FERM domain containing kindlin 2)
- FMO2 (flavin containing dimethylaniline monoxygenase 2)
- GABRA6 (gamma-aminobutyric acid type A receptor subunit alpha6)
- GOLGA2 (golgin A2)
- GPR135 (G protein-coupled receptor 135)
- GTF2E2 (general transcription factor IIE subunit 2)
- H4C4 (H4 clustered histone 4)
- HESX1 (HESX homeobox 1)
- HHLA1 (HHLA1 neighbor of OC90)
- HLA-B (major histocompatibility complex, class I, B)
- HNRNPDL (heterogeneous nuclear ribonucleoprotein D like)
- HS3ST3A1 (heparan sulfate-glucosamine 3-sulfotransferase 3A1)
- IFT122 (intraflagellar transport 122)
- IGFBP6 (insulin like growth factor binding protein 6)
- ITGA2 (integrin subunit alpha 2)
- ITSN2 (intersectin 2)
- KATNA1 (katanin catalytic subunit A1)
- KCNF1 (potassium voltage-gated channel modifier subfamily F member 1)
- KLK10 (kallikrein related peptidase 10)
- LARP1 (La ribonucleoprotein 1, translational regulator)
- LDHC (lactate dehydrogenase C)
- LIPA (lipase A, lysosomal acid type)
- LOC100508797
- MEAK7 (MTOR associated protein MEAK7)
- MPZL1 (myelin protein zero like 1)
- NHLRC2 (NHL repeat containing 2)
- NOX4 (NADPH oxidase 4)
- NPM1 (nucleophosmin 1)
- NRF1 (nuclear respiratory factor 1)
- NRSN2 (neurensin 2)
- NTRK2 (neurotrophic receptor tyrosine kinase 2)
- OR10J1 (olfactory receptor family 10 subfamily J member 1)
- P4HA2 (prolyl 4-hydroxylase subunit alpha 2)
- PAIP1 (poly(A) binding protein interacting protein 1)
- PDHX (pyruvate dehydrogenase complex component X)
- PKLR (pyruvate kinase L/R)
- PRPF40A (pre-mRNA processing factor 40A)
- PTPRA (protein tyrosine phosphatase receptor type A)
- PTPRF (protein tyrosine phosphatase receptor type F)
- RAC2 (Rac family small GTPase 2)
- RFPL2 (ret finger protein like 2)
- SNAP25 (synaptosome associated protein 25)
- SOX11 (SRY-box transcription factor 11)
- SQOR (sulfide quinone oxidoreductase)
- TALDO1 (transaldolase 1)
- TANC2 (tetratricopeptide repeat, ankyrin repeat and coiled-coil containing 2)
- TAOK2 (TAO kinase 2)
- TCF3 (transcription factor 3)
- TCP10L (t-complex 10 like)
- TCP10L3 (t-complex 10 like 3 (pseudogene))
- TLK1 (tousled like kinase 1)
- TM4SF5 (transmembrane 4 L six family member 5)
- TMEM144 (transmembrane protein 144)
- TWF2 (twinfilin actin binding protein 2)
- WNT7A (Wnt family member 7A)
- WSB2 (WD repeat and SOCS box containing 2)

Down-regulated or lower (45):
TSPAN3, ACKR4, XPNPEP1, MIR9-1HG, GOLGB1, PYGL, NOP14-AS1, FNDC3A, FGA, CDC40, DYNC2LI1, TRPM3, ARHGAP33, DHDDS, CEP83, AMDHD2, HBB, SLC27A3, NPRL3, ZNF79, COL6A1, ADCY2, BID, BCL6, HYAL4,
EPS8L2, KEAP1, ADM, HOXD10, CMKLR1, FGFR3, SGCB, CPNE6, CSTF1, ARL4C, GNAS, HGF, GRB10, WASHC3, IER3IP1, FAM114A2, CTSD, TLCD3A, FKBP14, FGF14

Set: CPC007 A375 6H-mls-0425618-10.0
